Gene list: Gtf2i KO mouse GSE48790 sample 1452
Species: Mus musculus
Database: Enrichr library Gene Perturbations from GEO
Study: GSE48790
Set type: genes differentially expressed after knockdown, knockout, mutation or overexpression of the named gene
Resource: http://www.ncbi.nlm.nih.gov/geo/

Up-regulated or higher (277):
Slc25a13, B230311B06Rik, Gm9564, Arfgef3, Amhr2, Mdc1, 6720418B01Rik, Tet1, Sox2ot, Harbi1, Ddx4, Srbd1, Rad1, Gm3373, LOC100504348, Prdm1, Pla1a, Arrdc4, Il23a, Mettl5os, 4930526L06Rik, Ano9, Pitx2, Actn3, Lef1,
Xkr6, Vwf, Klhl10, Bbs10, Bnip3, Ldhb, Srl, Zfp946, Zbed5-ps, Gm11627, Esrp1, Chac1, Mael, LOC100505173, Nlrp4a, Lefty1, Zfp688, Zfp759, Slc7a7, LOC100504708, 1700097N02Rik, Slc1a4, Ccdc160, Arrdc3, Zfp512,
Myo5c, Panct2, Calhm6, 4921511E18Rik, Mid1, Cxcl3, Zbtb8a, C030013E06Rik, Zic2, Slc27a2, Ccdc14, Chd7, Parp16, Khdc3, LOC102633824, Icam1, Msrb2, Fut9, Zmym6, Mlh3, Tafa4, Kmt5c, Pecam1, Pabir2, 2410024N13Rik,
Gm4924, Dll1, Fam241b, Gpt2, Liph, Otx2, Wfdc2, 1110019D14Rik, Ddit4, Lockd, 9430015G10Rik, Trib3, Pipox, Pld6, Tex11, D16Ertd778e, Mrm1, G0s2, 4930447C04Rik, Tfb1m, Aasdh, Slc4a5, Zfp619, Bcdin3d, Zic5,
Mymx, Mks1, Ca9, Smc1b, 1700086P04Rik, Cnpy1, Dleu7, Lrrc75a, Dmrt1, Acss1, Lrrc34, Cox7a1, Stoml1, GM19310, Armcx1, Ndc80, Dmc1, Prorp, Mtif2, Cradd, Klf15, Rgs9bp, AI467606, Fxyd6, BC052040,
Aire, Tex14, Gm4274, Trim63, Eno2, Map7d2, Fgd5, LOC100505274, Rsph4a, Ddit3, Miga1, Mapk4, Lrrc8d, 1700007L15Rik, Fgf21, Frem2, AV099323, BB182297, Pygl, Ccdc77, Lefty2, Slc30a2, Terb2, Nudt12, Dars2,
1700108F19Rik, Cep72, Kcnk1, Camsap3, Hormad2, Pdcl2, Pim2, Ttc29, Aim2, Slc16a6, Orc5, Txnip, Kntc1, Platr4, Mgarp, Klf10, Gdf15, Ints3, Wnk3, Poli, Ina, Patl2, Rtkn2, Tfap2c, Aldh1b1,
Nemp2, Txlnb, Rlbp1, Pgbd5, Thumpd1, Neurod1, SIGLEC5, Thnsl1, Napepld, Chchd5, Slc16a3, Timm8a2, Irag2, Catsperd, Sirt3, Ephx2, Xylb, Aldh5a1, Slc34a3, Zfp74, Prkdc, Trim13, Ildr1, Prdm14, Gm16233,
Ly6g6e, 2310043M15Rik, Mcm8, Sall1, Bnip5, Zgrf1, Xkr5, Myb, Zmat4, 2810013P06Rik, Ell3, Tnrc6b, Duxbl1, Rln1, Klhl8, Smagp, Mcf2, 9330199F22Rik, Gm14022, 2410003I16Rik, Tceanc, Bcat2, Ciart, Zfp811, Brme1,
Prtg, Stc2, Capsl, Slc8b1, Egln3, Firre, Lrrc31, Gldc, Mtfp1, Vpreb1a, Shisa2, Fnip2, Pcyox1l, A930024E05Rik, Polr1has, Tcstv2c, Map2k6, Tnnt1, Zranb3, Lrrc2, Adgrd1, Hdac11, Klf2, Noxred1, 2810416G20Rik,
Gstt2, Shfl, Ttpa, A130004G11Rik, Primpol, Alpl, Cyb561, Gm11783, Tph2, Slc6a16, Lpin1, Zc3h8, Zfp799, Senp8, Zc3h6, Akap19, 1700024J04Rik, Rad51c, Platr10, Aurkc, Nceh1, Usp11, Rab33a, Rps6kl1, BC046401,
Apobec1, Gen1

Down-regulated or lower (323):
2010300F17Rik 2310076G05Rik 3830403N18Rik 4930503E14Rik 5033430I15Rik 5730409N24Rik 6230424C14Rik 9130008F23Rik 9930031P18Rik Abi3bp Acta2 Actg2 Adamts6 Adamtsl1 Adgrg2 Agtr1a Amn Amotl2 Ankrd1 Asb5 Aspa Aspn Atp8b1 Avpr1a Bag2
BC010981 Bcl10 Bdnf Bmp4 Bmper Bmpr1b Brinp1 C030046G05 C1qtnf3 C2 Casp4 Cavin3 Cavin4 Cbr2 Ccdc68 Ccdc80 Ccl20 Ccl9 Ccn1 Ccn2 Ccn4 Cd200 Cdc42ep3 Ch25h Chi3l1
Chst7 Chsy3 Cited1 Clcf1 Clu Cnn1 Cnn2 Col8a2 Coq10b Cpa6 Crim1 Crispld2 Cryab Cspg4 Csrp1 Ctla2a Ctla2b Cubn Cxcl10 Cxcl14 Cxcl15 Cyp4a12a D330040H18Rik Dancr Dcaf8l
Dnah7b Dnajb4 Dpt Dusp5 Ecrg4 Edn1 Egfl6 Egr1 Egr2 Egr3 Ehbp1l1 Enpp1 Epha3 Ereg Errfi1 Esm1 Eva1a F2r F3 Fabp7 Fam241a Fas Fat4 Fgfbp1 Fgl2
Fhl2 Flt1 Fmn1 Fos Foxc2 Foxd3 Foxs1 Fst Fxyd1 Gask1b Gbp2 Rgs16 Ghr Gjb2 Glrx Gm10482 Gm15867 Gpm6b Gpr176 Grem1 Grem2 Gvin1 H2bc4 Has2 Hbegf
Hdac9 Hnmt Hoxb5os Hp Hs3st1 Hspa1b Id1 Ier3 Ifi205 Ifi211 Ifih1 Igf1 Igfbp3 Iigp1 Il11 Il1rn Il6 Inhba Irag1 Islr Ism1 Itga5 Itga8 Itgb8 Itgbl1
Itpripl2 Junb Kctd10 Kctd11 Kctd12 Kif26b Krt18 Krt8 Lactb Lama1 Lbh Lcn2 Ldlr LHFP Lif Lims2 Lmcd1 Lmod1 Ltbp2 Ltbp3 Lurap1l Maff Magea13 Magea3 Magea9
Maob Mef2c Mfap4 Mfap5 Mfsd2a Mgll Mgp Mir1949 Mir22hg Mob3a Ms4a4d Msc Msrb3 Mtcl3 Myl9 Mylk Myo1c Nab2 Nedd9 Nefm Nes Nexn Nipal1 Noct Myc
Npas4 Nppb Nr4a1 Nrp1 Ntf3 Nts Nuak1 Nuak2 Ogn Olr1 Id3 P4ha3 Pamr1 Pappa Pdgfrl Pdlim4 Pdlim5 Peg12 Phlda1 Phldb2 Pi15 Plau Plaur Plcxd2 Plekhf1
Plekhg2 Plscr2 Plxdc2 Ccn3 Pmepa1 Pou4f2 Pramel6 Pramel7 Prkd1 Prl2c3 Prnp Prr5 Prss23 Ptchd4 Ptgs2 Pth1r Pwwp3b Rab26os Rasl11a Rassf6 Rbmy Rbp1 Rcan1 Rgcc Rgs4
Rhbdf1 Rhoj Rnd1 Rnf128 Zfp36 Rspo3 Rtl8c S100g Saa3 Samd4 Sdc4 Sema7a Serpina3g Serpina3m Serpina3n Serpinb1a Serpinb2 Serpinb9b Serpine1 Serping1 Sertad1 Sfn Sfrp4 Shc4 Shroom4
Slc2a10 Slco4a1 Slfnlnc Smim3 Smpdl3a Snai1 Snai3 Snord47 Snx7 Sod3 Sox17 Sphk1 Spink1 Spry4 Srf Srgn Svep1 Syde1 Tagln Tcim Tfec Tfpi2 Tgfb1i1 Tgfb2 Tgfb3
Tgm1 Thbs1 Timp1 Timp3 Tll1 Tnc Tnfrsf11b Tnfrsf12a Tnfsf11 Tnmd Trim16 Trim47 Tsku Uap1 Vasn Vcam1 Vcl Vgll3 Vnn1 Zfp296 Zfp469 Zfp52 Zswim6
